Organism: Homo sapiens
Source: Enrichr library RNAseq Automatic GEO Signatures Human
Set type: genes differentially expressed between conditions of a GEO RNA-seq study

Up-regulated or higher (250):
AASS, ABCC1, ABCG4, ACP5, ACP7, ADAP2, AFAP1L2, AGAP2, AK1, AKR1B10, AL591704.7, ALDOA, ALOX12B, AMMECR1, ANGPTL4, AP2S1, APOL6, ASL, ATOX1, ATP6V0D1, BLNK, BMAL2, CARD14, CARHSP1, CASP7,
CBX2, CCDC85C, CCNB1, CCNE1, CD24, CD36, CDC37, CDK5R1, CHI3L2, CHRNA9, CIMAP1B, CKAP4, CLCA2, CLEC7A, CNFN, CNN2, COTL1, CRABP2, CSTB, CTC-518B2.8, CTSC, CXCR2, CYSRT1, DDX39A, DDX41,
DEPDC1B, DNAJB6, DNAJC7, DNASE1L3, DPP3, DSC2, DSG3, DTX3L, DUOXA1, EHBP1L1, EHF, ENO1, EPHA2, EPHB2, EPN3, FABP5, FAM110C, FAM43A, FBXO10, FBXO45, FBXO9, FCHSD1, FGD3, FLVCR2, FRMD8,
FUT3, GALNT6, GAPDH, GARS1, GBA1, GBA1LP, GDA, GDPD3, GFOD2, GINS3, GJB2, GJB6, GLRX3, GLTP, GM2A, GNA15, GOT2, GPR15LG, GPR68, GTF3C6, GYS1, HDAC1, HEPHL1, HK2, HMOX2,
HPSE, ID1, IDH3A, IFI16, IFI27, IL36G, IL36RN, IL4R, INA, IRAK2, IRF9, IVL, KCNK6, KLK13, KPNA2, KRT16, KRT6A, LCE3D, LCE3E, LRG1, LTB4R2, LYN, MACROH2A1, MAEA, MAP4K4,
MAPK6, MCUB, MDFI, MED8, MELK, METAP1, MFHAS1, MICALL1, MPHOSPH6, MPZL2, MREG, MXD1, MYBL2, MYO1B, NAMPT, NFKBIZ, NLRX1, NMI, NOD2, NPM3, NT5C3A, NUDT22, P4HB, PARP12, PARP9,
PDZK1IP1, PGAM1, PGK1, PGM2, PHAF1, PKM, PLA2G2F, PLA2G4B, PLA2G4D, PLA2G4E, PLBD1, POLR3G, PON2, POR, PPARD, PPIF, PPP4R1, PRELID1, PROB1, PRSS27, PRSS3, PSMA3, PSMB10, PSMC4, PSME2,
PTPN2, PTPRE, PTTG1, PYGL, QSOX1, RAB24, RAB31, RAB5IF, RABGGTA, RALB, RGS20, RNF222, RP11-599B13.9, RPS6KA4, RRM2, S100A2, S100A7, S100A8, S100A9, SBNO2, SCO2, SERPINB13, SERPINB3, SERPINB4, SFXN1,
SGK1, SHB, SHC1, SIPA1L2, SLAMF7, SLC26A9, SLC35D4, SLC6A14, SMAGP, SOX7, SPRR1B, SPRR2D, SPRR2G, SPTLC2, SQOR, SRXN1, ST14, STAT3, TAP2, TGM1, TGM3, TIGAR, TMEM165, TMEM40, TMEM45B,
TMPRSS4, TNFRSF21, TNFSF10, TNIP1, TNIP2, TPBG, TPI1, TREX2, TRIB2, TRPV3, TTC39A, TUBB6, TXNDC17, TYMP, UBE2F, UFD1, UPP1, VCP, VMP1, WDR53, WNT5A, YARS1, YKT6, ZC3H12A, ZNF662

Down-regulated or lower (250):
AACS ACADL ADRB2 AFF1 AGFG2 AHCYL2 AHNAK2 ANKH ANKRD33B APBA1 APOE ARHGAP12 ARHGEF28 ARNT ASAP2 ATL1 BCAR3 BCL2 BGN BOC BRD10 BTC C14orf132 C5orf46 CAB39L
CACNA2D1 CBX7 CCND1 CDHR1 CDON CDR2 CEP126 CEP68 CERS6 CGNL1 CHAD CHP2 CHRM4 CLDN1 CLDN16 CLDN23 CLDN8 CLSTN2 CMAHP CMTM4 COBL COL21A1 CRIP1 CTSF CYP26B1
CYP39A1 DENND4C DMD DNMBP EDA EDIL3 ENTREP1 EPN2 F2R F3 FAM234B FGD4 FHL1 FHOD3 FOXO1 FRMD4A GAL3ST4 GAN GAS1 GATA3 GIPC2 GJB4 GPRASP1 H6PD HSD11B1
HUNK ID4 IL17RE IL34 INPP5A INSIG2 INSR IRS2 ITGA9 ITPKB JADE1 JAZF1 KANSL1L KAT6A KCTD17 KDM5A KIAA1671 KIF21A KLK1 KMT2A KMT2E KRT77 LAMB4 LAMTOR4 LFNG
LIF LONRF1 LRIG3 LRRC8C LSP1 MAGI1 MAML2 MCC MEGF6 MKLN1 MOSPD2 MR1 MTR MTURN MYH14 N4BP2L1 NEO1 NFATC2 NFIB NFIX NPY1R NPY5R NR3C2 NTM PABIR1
PAIP2B PALM PAMR1 PDE4DIP PELI2 PHF3 PHYHD1 PHYHIP PIK3C2G PKD2 PLEKHA5 PLXNA2 PLXNA4 PMP22 PPARGC1A PPFIBP1 PPP1R12A PRKCB PRLR PTK2 PTPN14 PTPN21 RAB3B RABGAP1L RAI14
RETREG1 RFX3 RGMB RHOBTB3 RNASE4 RORC RP11-255H23.2 RP11-701H24.9 RRAGB RTN4RL1 RXRA SGCB SGK3 SIK2 SLC29A1 SLC8A1 SLCO3A1 SLITRK6 SMAD4 SMIM10L2A SMURF2 SNTB1 SNX25 SORBS1 SPATA6
SPRY2 SPTAN1 SPTBN1 SRGAP2 SRGAP2C SSBP2 SVIP SYBU SYDE2 TGFBR3 THRA TLL1 TMEM132B TMEM43 TMEM8B TPPP TTC21B TTC3P1 TUT4 UBN2 USP13 USP54 UTRN VGLL3 VWA2
WFS1 WIF1 WNT2 WNT2B XPC ZBTB20 ZC3H6 ZDHHC9 ZFP28 ZFP30 ZIK1 ZKSCAN3 ZKSCAN8 ZNF107 ZNF134 ZNF135 ZNF136 ZNF14 ZNF253 ZNF329 ZNF34 ZNF347 ZNF383 ZNF420 ZNF486
ZNF525 ZNF528 ZNF542P ZNF549 ZNF566 ZNF568 ZNF571 ZNF585A ZNF585B ZNF595 ZNF606 ZNF615 ZNF626 ZNF677 ZNF699 ZNF717 ZNF737 ZNF766 ZNF829 ZNF84 ZNF844 ZNF850 ZNF90 ZNF91 ZSCAN18

Set: Atopic Dermatitis Psoriasis Cohort GSE121212 3
Study: GSE121212
